Set: CPC006 HT29 6H-sirolimus-10.0
Species: Homo sapiens
Database: Enrichr library LINCS L1000 Chem Pert
Set type: genes differentially expressed after treatment with a drug or compound
Resource: https://clue.io/

Up-regulated or higher (23):
- APOD (apolipoprotein D)
- CACYBP (calcyclin binding protein)
- ASGR2 (asialoglycoprotein receptor 2)
- ZNF132 (zinc finger protein 132)
- PLS1 (plastin 1)
- DSG2 (desmoglein 2)
- EPN2 (epsin 2)
- POLD4 (DNA polymerase delta 4, accessory subunit)
- CCR9 (C-C motif chemokine receptor 9)
- BATF (basic leucine zipper ATF-like transcription factor)
- TCF20 (transcription factor 20)
- PTK2B (protein tyrosine kinase 2 beta)
- ASH1L (ASH1 like histone lysine methyltransferase)
- ADH5 (alcohol dehydrogenase 5 (class III), chi polypeptide)
- ACTN2 (actinin alpha 2)
- ALPK3 (alpha kinase 3)
- BRCA2 (BRCA2 DNA repair associated)
- CCDC144A (coiled-coil domain containing 144A)
- C5 (complement C5)
- BIRC2 (baculoviral IAP repeat containing 2)
- MELK (maternal embryonic leucine zipper kinase)
- APOC4 (apolipoprotein C4)
- NOTCH1 (notch receptor 1)

Down-regulated or lower (6):
AURKA BZW1 DTNA KCNJ12 HAVCR1 LDAH
